Organism: Homo sapiens
Source: Harmonizome dataset CMAP Signatures of Differentially Expressed Genes for Small Molecules
Set type: small molecule perturbation
Association: gene-small molecule associations by differential expression of gene following small molecule perturbation
Measurement: gene expression by microarray

Increased expression (99):
- DENND3 (DENN domain containing 3)
- TUFT1 (tuftelin 1)
- PI4K2A (phosphatidylinositol 4-kinase type 2 alpha)
- STON1 (stonin 1)
- DUSP10 (dual specificity phosphatase 10)
- DNAJC6 (DnaJ heat shock protein family (Hsp40) member C6)
- CRISPLD2 (cysteine rich secretory protein LCCL domain containing 2)
- RHOB (ras homolog family member B)
- KCNJ2 (potassium inwardly rectifying channel subfamily J member 2)
- ST3GAL5 (ST3 beta-galactoside alpha-2,3-sialyltransferase 5)
- TAOK3 (TAO kinase 3)
- BMAL1 (basic helix-loop-helix ARNT like 1)
- ELOVL4 (ELOVL fatty acid elongase 4)
- IRF6 (interferon regulatory factor 6)
- MAP2K3 (mitogen-activated protein kinase kinase 3)
- SERPINI1 (serpin family I member 1)
- TUBB2B (tubulin beta 2B class IIb)
- SAT1 (spermidine/spermine N1-acetyltransferase 1)
- LOC157562
- CSGALNACT2 (chondroitin sulfate N-acetylgalactosaminyltransferase 2)
- RPS6KA2 (ribosomal protein S6 kinase A2)
- MERTK (MER proto-oncogene, tyrosine kinase)
- CDC42EP3 (CDC42 effector protein 3)
- RGS4 (regulator of G protein signaling 4)
- LMCD1 (LIM and cysteine rich domains 1)
- CXCR4 (C-X-C motif chemokine receptor 4)
- IRS2 (insulin receptor substrate 2)
- VWA1 (von Willebrand factor A domain containing 1)
- SH3GL3 (SH3 domain containing GRB2 like 3, endophilin A3)
- MAPT (microtubule associated protein tau)
- NR4A1 (nuclear receptor subfamily 4 group A member 1)
- DIPK1A (divergent protein kinase domain 1A)
- PDE4DIP (phosphodiesterase 4D interacting protein)
- STK17B (serine/threonine kinase 17b)
- NMT2 (N-myristoyltransferase 2)
- KRT86 (keratin 86)
- ZMIZ2 (zinc finger MIZ-type containing 2)
- AVPI1 (arginine vasopressin induced 1)
- TRIM62 (tripartite motif containing 62)
- GLS (glutaminase)
- CDKN1A (cyclin dependent kinase inhibitor 1A)
- MMP1 (matrix metallopeptidase 1)
- CCN2 (cellular communication network factor 2)
- KIF5C (kinesin family member 5C)
- PLPPR4 (phospholipid phosphatase related 4)
- SLC30A1 (solute carrier family 30 member 1)
- STC1 (stanniocalcin 1)
- SERPINE1 (serpin family E member 1)
- NME5 (NME/NM23 family member 5)
- ASMTL (acetylserotonin O-methyltransferase like)
- ARG2 (arginase 2)
- AQP3 (aquaporin 3 (Gill blood group))
- ID4 (inhibitor of DNA binding 4)
- AREG (amphiregulin)
- BAMBI (BMP and activin membrane bound inhibitor)
- AHR (aryl hydrocarbon receptor)
- DUSP1 (dual specificity phosphatase 1)
- MLF1 (myeloid leukemia factor 1)
- ANGPTL4 (angiopoietin like 4)
- GNAI1 (G protein subunit alpha i1)
- EGR2 (early growth response 2)
- PTGER4 (prostaglandin E receptor 4)
- SYT11 (synaptotagmin 11)
- TBC1D16 (TBC1 domain family member 16)
- SLC16A3 (solute carrier family 16 member 3)
- PRKAR2B (protein kinase cAMP-dependent type II regulatory subunit beta)
- RMC1 (regulator of MON1-CCZ1)
- ENPP2 (ectonucleotide pyrophosphatase/phosphodiesterase 2)
- IL11 (interleukin 11)
- DNAJC12 (DnaJ heat shock protein family (Hsp40) member C12)
- CCN1 (cellular communication network factor 1)
- TNFSF9 (TNF superfamily member 9)
- ABCG1 (ATP binding cassette subfamily G member 1)
- ELF3 (E74 like ETS transcription factor 3)
- GLCE (glucuronic acid epimerase)
- RAI2 (retinoic acid induced 2)
- FABP4 (fatty acid binding protein 4)
- CDKN2D (cyclin dependent kinase inhibitor 2D)
- BMP6 (bone morphogenetic protein 6)
- NHERF1 (NHERF family PDZ scaffold protein 1)
- DPYSL4 (dihydropyrimidinase like 4)
- SNAPC1 (small nuclear RNA activating complex polypeptide 1)
- EFNA4 (ephrin A4)
- PCDH9 (protocadherin 9)
- ARC (activity regulated cytoskeleton associated protein)
- BMP4 (bone morphogenetic protein 4)
- SYT1 (synaptotagmin 1)
- AP2A2 (adaptor related protein complex 2 subunit alpha 2)
- CORO1A (coronin 1A)
- RGL1 (ral guanine nucleotide dissociation stimulator like 1)
- INSIG1 (insulin induced gene 1)
- RAB11FIP1 (RAB11 family interacting protein 1)
- CA5B (carbonic anhydrase 5B)
- BAIAP2 (BAR/IMD domain containing adaptor protein 2)
- BEX1 (brain expressed X-linked 1)
- TRAFD1 (TRAF-type zinc finger domain containing 1)
- PKP2 (plakophilin 2)
- PRPH (peripherin)
- URB1 (URB1 ribosome biogenesis factor)

Decreased expression (100):
- TMEM53 (transmembrane protein 53)
- DNAJA4 (DnaJ heat shock protein family (Hsp40) member A4)
- PTPN9 (protein tyrosine phosphatase non-receptor type 9)
- CYTH2 (cytohesin 2)
- PPCDC (phosphopantothenoylcysteine decarboxylase)
- CTCF (CCCTC-binding factor)
- COIL (coilin)
- BCAR3 (BCAR3 adaptor protein, NSP family member)
- ZSCAN31 (zinc finger and SCAN domain containing 31)
- DUSP4 (dual specificity phosphatase 4)
- GTF2IRD1 (GTF2I repeat domain containing 1)
- TOE1 (target of EGR1, exonuclease)
- PLK1 (polo like kinase 1)
- KEAP1 (kelch like ECH associated protein 1)
- SLC35F2 (solute carrier family 35 member F2)
- IL7R (interleukin 7 receptor)
- MPDU1 (mannose-P-dolichol utilization defect 1)
- MX1 (MX dynamin like GTPase 1)
- TNFRSF12A (TNF receptor superfamily member 12A)
- SETD1B (SET domain containing 1B, histone lysine methyltransferase)
- VEGFC (vascular endothelial growth factor C)
- KCNN1 (potassium calcium-activated channel subfamily N member 1)
- CAND2 (cullin associated and neddylation dissociated 2 (putative))
- SFMBT1 (Scm like with four mbt domains 1)
- NTSR1 (neurotensin receptor 1)
- TCEAL1 (transcription elongation factor A like 1)
- PEF1 (penta-EF-hand domain containing 1)
- POGK (pogo transposable element derived with KRAB domain)
- IL4R (interleukin 4 receptor)
- CBR3 (carbonyl reductase 3)
- ESM1 (endothelial cell specific molecule 1)
- LIF (LIF interleukin 6 family cytokine)
- RIN2 (Ras and Rab interactor 2)
- SIM2 (SIM bHLH transcription factor 2)
- TMC7 (transmembrane channel like 7)
- TEP1 (telomerase associated protein 1)
- DEPDC1 (DEP domain containing 1)
- FJX1 (four-jointed box kinase 1)
- ATG16L1 (autophagy related 16 like 1)
- HAS2 (hyaluronan synthase 2)
- KAT6B (lysine acetyltransferase 6B)
- USP21 (ubiquitin specific peptidase 21)
- ZNF787 (zinc finger protein 787)
- ZNF32 (zinc finger protein 32)
- FOXA1 (forkhead box A1)
- AXIN1 (axin 1)
- GTF3C5 (general transcription factor IIIC subunit 5)
- ZC3H4 (zinc finger CCCH-type containing 4)
- KCTD15 (potassium channel tetramerization domain containing 15)
- PPRC1 (PPARG related coactivator 1)
- FST (follistatin)
- NME6 (NME/NM23 nucleoside diphosphate kinase 6)
- SERPIND1 (serpin family D member 1)
- SMG9 (SMG9 nonsense mediated mRNA decay factor)
- AP5S1 (adaptor related protein complex 5 subunit sigma 1)
- ARHGAP11A (Rho GTPase activating protein 11A)
- PAX6 (paired box 6)
- ZMYM3 (zinc finger MYM-type containing 3)
- MAP3K20 (mitogen-activated protein kinase kinase kinase 20)
- YJU2 (YJU2 splicing factor homolog)
- FOSL1 (FOS like 1, AP-1 transcription factor subunit)
- SNX5 (sorting nexin 5)
- PLEKHA6 (pleckstrin homology domain containing A6)
- ZBED1 (zinc finger BED-type containing 1)
- BNC2 (basonuclin zinc finger protein 2)
- SMYD5 (SMYD family member 5)
- WARS2 (tryptophanyl tRNA synthetase 2, mitochondrial)
- ARHGEF28 (Rho guanine nucleotide exchange factor 28)
- TGFB1I1 (transforming growth factor beta 1 induced transcript 1)
- GBX2 (gastrulation brain homeobox 2)
- TSKU (tsukushi, small leucine rich proteoglycan)
- NRIP1 (nuclear receptor interacting protein 1)
- SERPINH1 (serpin family H member 1)
- ELP3 (elongator acetyltransferase complex subunit 3)
- HMGA2 (high mobility group AT-hook 2)
- LRRC41 (leucine rich repeat containing 41)
- BCL7A (BAF chromatin remodeling complex subunit BCL7A)
- SRSF4 (serine and arginine rich splicing factor 4)
- LPAR1 (lysophosphatidic acid receptor 1)
- ZNF239 (zinc finger protein 239)
- KIRREL1 (kirre like nephrin family adhesion molecule 1)
- SOX12 (SRY-box transcription factor 12)
- ZNF532 (zinc finger protein 532)
- TRIB3 (tribbles pseudokinase 3)
- ADNP (activity dependent neuroprotector homeobox)
- COG7 (component of oligomeric golgi complex 7)
- CASD1 (CAS1 domain sialic acid O acetyltransferase 1)
- RBM4B (RNA binding motif protein 4B)
- MEPCE (methylphosphate capping enzyme)
- PLPP3 (phospholipid phosphatase 3)
- GRPR (gastrin releasing peptide receptor)
- LRRC61 (leucine rich repeat containing 61)
- CUL1 (cullin 1)
- INHBB (inhibin subunit beta B)
- GABPB1 (GA binding protein transcription factor subunit beta 1)
- GPR87 (G protein-coupled receptor 87)
- CLCF1 (cardiotrophin like cytokine factor 1)
- MCM9 (minichromosome maintenance 9 homologous recombination repair factor)
- PAGR1 (PAXIP1 associated glutamate rich protein 1)
- GMEB1 (glucocorticoid modulatory element binding protein 1)

Set: trichostatin A-5940
